# Supplemental, PMC6751492 (Tablesupplemental)

Organism: Homo sapiens
Source: Enrichr library Table Mining of CRISPR Studies
Set type: hits from tables of published CRISPR screens

Genes (218):
ABHD17B, ACADS, ACAP1, ACTG1P23, ADAM15, AGRN, ALDH1A1, ANKS1B, ANP32B, ARHGAP11B, ARPC1B, ASL, ATG16L1, ATP5F1C, BAX, BCL3, BMP6P1, BMS1, CAPZA2, CD63, CD9, CDC40, CENPC, CENPT, CKAP5,
CLTA, COQ6, COQ8A, COX7A2, CRYBG3, CSNK1G1, CSTPP1, DCUN1D4, DEFB127, DGKZ, DGLUCY, DIP2B, DNASE2, DUS1L, DYNLL2, DYRK1A, ELOF1, EPG5, EPS8, ERP29, ETV5, EXOC6, FANCA, FBLL1, FBXL2,
FN3KRP, FNBP4, FNDC3A, FRMD8, FUS, GALNT8, GAPDH, GFOD1, GGT1, GNA15, GTF2H1, GTF3C6, H1-0, H4C4, HES6, HEXD, HNRNPA1, HNRNPA2B1, HNRNPH3, HNRNPU, HYI, IL18BP, ILF2, IPO13, IPO8,
IRF2BPL, IRF5, ITPRID2, ITSN2, JPX, KCTD1, LAMP1, LBX2, LEMD2, LINC00499, LINC00506, LRRC59, LSM14B, LTBP4, LYRM4, LZTFL1, MAP2K4, MAX, MBD5, MBOAT2, MCPH1, METAP1, METTL2B, METTL8, MGST1,
MITF, MLF2, MRM2, MRPL41, MRPS11, MRPS11P1, MTND2P13, NAMPTP1, NCBP2, NDRG2, NDUFA10, NDUFS5, NGDN, NPM1, NUDT12, NUMBL, OR10G3, OR2B11, OR4A11P, OR4C49P, ORC5, OSBPL5, PAOX, PCCA, PDE6D,
PDLIM2, PGAP3, PHOSPHO1, PHYHD1, PLEKHA2, PLIN3, POLR2G, PPIB, PREB, PRKAB1, PRKAR2B, PRPF19, PRPF3, PRPF38B, PSEN2, PSMD3, PSME3IP1, PTGS1, PTPN12, PTRH1, RAB13, RAB35, RAD23B, RASSF1, RILPL2,
RN7SL586P, RNF187, RNH1, RPA3, RPL23AP35, RPL9P8, RXRA, RYBP, S100A6, SASH3, SCAMP4, SCFD1, SCPEP1, SERTAD1, SERTAD2, SF3B1, SH3BP5, SLC39A11, SLC5A6, SLIT1, SNRNP48, SNRPA1, SNRPC, SNRPE, SNRPF,
SP4, SPATA20, SPMIP4, SSBP2, SUPT6H, TAF1B, TFDP2, THOP1, TIMMDC1, TMED9, TMEM259, TMEM45A, TMEM51, TMEM91, TMEM9B, TMSB4X, TNRC6A, TP53I11, TPP1, TRPV2, TSG101, UBE2J2, UBL4A, UBQLN2, ULK1,
UTP3, VAV3, VN1R31P, WDR90, YTHDC1, ZBTB20, ZDHHC13, ZHX3, ZNF254, ZNF286A, ZNF382, ZNF559, ZNF561, ZNF668, ZNF671, ZNF707, ZNF91, ZSCAN2

Study: PMC6751492
